SIGIRR
Homo sapiens, CM4AI KOLF21J CRISPRi Gene Perturbation Atlas, Harmonizome

Up-regulated genes (170):
AANAT, ADGRG3, AGTR1, AGXT2, AKIRIN2, ANKS4B, APOB, APOBR, APOL6, AQP1, ART4, ARX, B3GNT8, BCKDHA, C1orf53, C1QL2, C1QTNF9, C2CD4B, CAPSL, CATIP, CATSPER3, CCDC71L, CCNP, CDCA8, CENPF,
CER1, CLEC18B, CNOT8, COMP, CORO6, CPNE6, CRYZL1, CX3CR1, CYP26A1, CYP26B1, DBH, DMBT1, DMRTB1, DNASE2B, DSG1, DYNAP, EFCAB9, EMCN, ERGIC1, ERVFRD-1, EVPL, EXOC5, F2RL3, FBXL6, FGF19,
FKBP3, GCSAM, GJC2, GJD2, GOT1L1, GPR52, GREP1, GRK3, GYPB, HEPN1, HHEX, HLA-DQA1, HNRNPLL, HTD2, HTR3C, HYKK, IL21R, IL36B, INTS7, ITGB2, KIF4A, LBHD2, LCT, LOC114841035, LRAT,
LY6G6C, MACROD1, MAJIN, MAP3K20, MCAT, MLH1, MMP20, MR1, MS4A4E, MSMP, MUC5B, MUCL3, MYL5, MYLK2, MYRF, NCF2, NPIPA8, NPIPA9, NUDCD3, OR1A1, OR1B1, OR1C1, OR2AT4, OR4D9, OR52A5,
OR56B1, OR5BS1, OSBPL5, OVOL3, PAX8, PCDHGB7, PCK1, PDC, PEAK3, PGA5, PIGL, PIK3C2G, PLA2G4D, PODN, POU3F3, PRG2, PROB1, PRTG, PTGER4, PVRIG, RAB15, RAB44, RFPL3, RNF113B, S100A5,
SAG, SBSN, SCAMP2, SCGN, SERPINA10, SERPINB4, SKOR1, SLC1A7, SLC28A2, SLC30A4, SLC34A1, SMIM41, SNTN, SPATA31F3, SPDYE2B, SPMIP10, SREBF1, SRMS, STYXL2, SYNGR4, TAS1R2, TLDC2, TM4SF1, TMEM123, TMEM132D,
TMEM275, TMEM40, TMEM95, TMOD4, TMPRSS11A, TMPRSS12, TOP2A, TRIP6, TRPM5, TSPAN1, UBE2C, UBE2NL, UBE2W, VCX3A, VSIR, WBP4, YDJC, ZACN, ZNF366, ZNF576
